# CPC006 MCF7 6H-le 135-20.0

Organism: Homo sapiens
Source: Enrichr library LINCS L1000 Chem Pert
Set type: genes differentially expressed after treatment with a drug or compound
Resource: https://clue.io/

Up-regulated or higher (23):
ADCYAP1, ADH5, ANKRD34C, ASRGL1, BTF3P11, C2CD5, CD47, CDC45, CDH3, CPNE6, DECR2, EPOR, ERG, GRID2, IDUA, IL13RA1, IL27RA, RPAP1, SLC14A2, SLC27A3, SNCA, TRIM13, TRPM3

Down-regulated or lower (13):
- ADRA1A (adrenoceptor alpha 1A)
- BZW1 (basic leucine zipper and W2 domains 1)
- CALCRL (calcitonin receptor like receptor)
- CDC42 (cell division cycle 42)
- DHRS2 (dehydrogenase/reductase 2)
- DIMT1 (DIM1 rRNA methyltransferase and ribosome maturation factor)
- GPR88 (G protein-coupled receptor 88)
- HOXB8 (homeobox B8)
- KIF18B (kinesin family member 18B)
- PGRMC1 (progesterone receptor membrane component 1)
- SEC61A2 (SEC61 translocon subunit alpha 2)
- ZNF821 (zinc finger protein 821)
- ZNF83 (zinc finger protein 83)
